Organism: Homo sapiens
Source: Harmonizome dataset NIBR DRUG-seq U2OS MoA Box Gene Expression Profiles
Set type: drug perturbation
Association: gene-drug perturbation associations by differential expression of gene following drug perturbation
Measurement: gene expression by RNA-seq

Increased expression (13):
MT2A, MYH6, MGST3, TIMP1, ELOB, RPL13A, LGALS1, BOLA2B, RPS18, TUBB4B, BLOC1S1, CIAO2B, MRPL41

Decreased expression (2):
- COLEC12 (collectin subfamily member 12)
- ADORA2B (adenosine A2b receptor)

Gene set: AB-15-FB25_1uM
Dose=1uM, Labetalol, beta-Adrenoceptor Antagonists;alpha-Adrenoceptor Antagonists targeting ADRA1B, ADRA1A, ADRB1 (Novartis, 3869)
Link: https://pubchem.ncbi.nlm.nih.gov/compound/3869
